CPC010 A375 6H-vorinostat-10.0
Homo sapiens, Enrichr library LINCS L1000 Chem Pert

Set type: genes differentially expressed after treatment with a drug or compound
Resource: https://clue.io/

Up-regulated or higher (151):
C9orf40, CLEC16A, PATJ, PIN1P1, ITGB3, NPAS1, BAIAP2, PLPBP, EXOG, CFH, EDNRA, BLNK, PRCP, ITGB4, CYP2A6, NPY, GNAI3, FOSL2, HSPH1, CDO1, ABR, NFIB, USP22, C1QA, AKAP8L,
NPAS2, CD8B, ALDOB, CRISP1, PMPCA, FOXJ3, APOE, PROM1, C1QB, FSCN1, SPIDR, DR1, CADM4, RARB, RRAGA, GOLGB1, SRCAP, NR0B2, AKR1C3, CREG1, COL4A3, PLS1, COL18A1, NREP, PMP22,
ADAMTS8, AGRN, ZNF512B, DDX19A, MAP3K4, BNIP3, XK, APBB2, CCDC144A, H2AX, FBXO42, ISOC1, MELK, ST3GAL6, AURKA, ALDH7A1, DDX52, BLOC1S1, DUSP22, IMP4, COCH, CORO1A, ALAD, DST, CHRDL1,
FAM182B, INE1, DHRS12, NAXD, WSB1, BFSP2, NSG2, ARIH1, PRDX3, APBA1, NEU2, IGHM, PTPRF, HFE, ALDH9A1, NR0B1, NR2F6, COPS8, ELK1, HESX1, NPBWR2, EMG1, APAF1, FBXL12, ATAD2,
IL16, C6orf62, NUDCD3, HIGD1B, TGOLN2, GNB5, DNASE1L3, DNAH3, GADD45A, ORC1, DPM2, AOC3, CRH, MPIG6B, AKR1C2, UBR5, GULP1, ATXN2L, ADCK2, DSG2, ACKR4, IFI44L, CCNA2, COQ8A, DICER1,
ZNF586, ANKRA2, CHMP4A, CNNM3, EPS8, CCNA1, NPTN, OTUB1, BLTP2, KIF18B, GTF2H3, SNX6, LHFPL6, EPS8L1, AHCYL2, TRANK1, TCP11L1, CALCRL, HIGD2A, PNLIPRP2, ALAS1, C11orf71, STUM, DMAC2, GHR,
RASA1

Down-regulated or lower (106):
DNAH17, LPGAT1, CROCCP2, HAO1, AKAP9, FBXO9, CISD1, BFSP1, NUS1P3, CDC14A, DCAF8, CDK5RAP3, ACTR2, CYP3A4, GRIN1, BHLHE40, CHD3, ARID5B, EVA1B, RAP1GAP, FOXL1, FOXO1, CALY, HTR3A, ZWINT,
LINC01565, ZWILCH, CEP76, BMP4, BIRC3, ACVR1, COL4A6, ARL1, RPN1, HSP90AB1, H3C11, ADAM12, RFX5, METRN, PTPN1, PRDX6, HLA-DMA, RECK, ADRA2B, ADM, B3GALT1, RNMT, ALX3, HS3ST1, MAPKAPK2,
BRF2, FBN1, EIF3M, ADGRE5, RUVBL1, ADSL, ELP5, TP53BP1, JPT2, NUSAP1, HFE, ZSCAN18, CLASRP, SH3BP5, GDI2, IL4R, PCM1, JMJD6, CYP2A7P1, H3C8, ZSCAN2, HOXA10, DKK3, DDX3X, CDC25B,
ADRB3, IFNA14, RERE, TUBB6, ASGR1, GRAMD1B, DHDDS, CASP3, DCLK2, NOX4, BOP1, SESN1, GABRR2, ALX4, ARHGAP25, LYRM1, TMCO1, PRR15L, XPNPEP1, NIPSNAP2, EXOSC4, FAM149B1, EIF4A1, GNPAT, COL6A1,
DMAC2L, HSPA1A, SNU13, TNPO2, CROCC, FGA
